Gene list: Sapanisertib_A-427
Species: Homo sapiens
Database: Harmonizome dataset Tahoe Therapeutics Tahoe 100M Perturbation Atlas
Description: Sapanisertib perturbation in A-427 cell line (Tahoe Therapeutics)
Set type: drug perturbation
Association: gene-drug perturbation associations by differential expression of gene following drug perturbation
Measurement: gene expression by RNA-seq

Increased expression (100):
VIM, HSP90AA1, SCD, NLGN1, HMGA2, HSP90AB1, SERPINB2, TMSB10, ACTG1, PTMA, PCDH7, ERO1A, SEMA3C, ASPH, SEMA3A, TAS2R14, EHBP1, RPS12, IMMP2L, TPT1, INTS6, RPS8, ROBO2, YAP1, RPS3,
RRM2, NHSL1, NAP1L1, NPM1, RPL37A, NEBL, AGAP1, RPL35A, ADIPOR2, JMJD1C, MACF1, MSRB3, RAB7A, CUX1, KCNQ5, AKAP12, PCDH9, CCSER1, RPS19, ERC1, RPS27A, LDHA, MTAP, CALR, RASAL2,
RPL23, HSP90B1, DOCK1, IPO7, HSPD1, CUBN, HSPA8, ENO1, TPI1, EIF4G3, BCHE, PITPNC1, TENM3, PDE4D, PRDX1, ITGB1, RPS6, LRRC23, TPM3, RPS13, RPL36, RPL12, L3MBTL4, DNAJA1, EGR1,
DPYD, FGFR1, TPM4, RPLP2, ASAP1, UAP1, EXOC4, RPL31, ANKS1B, CMIP, NAV3, BABAM2, CANX, RIMS2, SRGAP1, P4HB, SIPA1L1, RPL26, ANK2, FTL, VTI1A, GNB1, KDM4C, RPS17, PDGFC

Decreased expression (100):
- AREG (amphiregulin)
- SLC2A3 (solute carrier family 2 member 3)
- CELF2 (CUGBP Elav-like family member 2)
- CCNL1 (cyclin L1)
- MGAT4C (MGAT4 family member C)
- ZBTB20 (zinc finger and BTB domain containing 20)
- KLHL24 (kelch like family member 24)
- SLC38A2 (solute carrier family 38 member 2)
- NEK7 (NIMA related kinase 7)
- NDUFV2 (NADH:ubiquinone oxidoreductase core subunit V2)
- RB1CC1 (RB1 inducible coiled-coil 1)
- PHLDA1 (pleckstrin homology like domain family A member 1)
- MDM2 (MDM2 proto-oncogene)
- CHD1 (chromodomain helicase DNA binding protein 1)
- ATP5F1B (ATP synthase F1 subunit beta)
- CXADR (CXADR cell adhesion molecule)
- AKAP9 (A-kinase anchoring protein 9)
- ECT2 (epithelial cell transforming 2)
- FBXL20 (F-box and leucine rich repeat protein 20)
- CRISPLD1 (cysteine rich secretory protein LCCL domain containing 1)
- MATR3 (matrin 3)
- RICTOR (RPTOR independent companion of MTOR complex 2)
- PCM1 (pericentriolar material 1)
- KIF5B (kinesin family member 5B)
- PPP2R2A (protein phosphatase 2 regulatory subunit Balpha)
- ARHGAP12 (Rho GTPase activating protein 12)
- TAF1D (TATA-box binding protein associated factor, RNA polymerase I subunit D)
- TSC22D2 (TSC22 domain family member 2)
- ADAM17 (ADAM metallopeptidase domain 17)
- POLR2A (RNA polymerase II subunit A)
- PIK3CA (phosphatidylinositol-4,5-bisphosphate 3-kinase catalytic subunit alpha)
- BCAS3 (BCAS3 microtubule associated cell migration factor)
- MON2 (MON2 regulator of endosome-to-Golgi trafficking)
- EGLN1 (egl-9 family hypoxia inducible factor 1)
- PCBP2 (poly(rC) binding protein 2)
- KDM3A (lysine demethylase 3A)
- CPOX (coproporphyrinogen oxidase)
- TXNRD1 (thioredoxin reductase 1)
- ZNF292 (zinc finger protein 292)
- THOC2 (THO complex subunit 2)
- XPO1 (exportin 1)
- PUM2 (pumilio RNA binding family member 2)
- TFG (trafficking from ER to golgi regulator)
- CEP95 (centrosomal protein 95)
- OGA (O-GlcNAcase)
- PJA2 (praja ring finger ubiquitin ligase 2)
- THOC1 (THO complex subunit 1)
- SREK1 (splicing regulatory glutamic acid and lysine rich protein 1)
- CNOT2 (CCR4-NOT transcription complex subunit 2)
- PABPC1 (poly(A) binding protein cytoplasmic 1)
- OXR1 (oxidation resistance 1)
- ATP11A (ATPase phospholipid transporting 11A)
- MPG (N-methylpurine DNA glycosylase)
- AP3S1 (adaptor related protein complex 3 subunit sigma 1)
- GNAI1 (G protein subunit alpha i1)
- BRWD1 (bromodomain and WD repeat domain containing 1)
- WDR43 (WD repeat domain 43)
- DDB2 (damage specific DNA binding protein 2)
- ANKRD28 (ankyrin repeat domain 28)
- NKTR (natural killer cell triggering receptor)
- MIS18BP1 (MIS18 binding protein 1)
- CAMTA1 (calmodulin binding transcription activator 1)
- LUC7L3 (LUC7 like 3 pre-mRNA splicing factor)
- PHIP (PHIP subunit of CUL4-Ring ligase complex)
- YTHDC1 (YTH N6-methyladenosine RNA binding protein C1)
- GULP1 (GULP PTB domain containing engulfment adaptor 1)
- PDK4 (pyruvate dehydrogenase kinase 4)
- NR4A2 (nuclear receptor subfamily 4 group A member 2)
- CAND1 (cullin associated and neddylation dissociated 1)
- PSME4 (proteasome activator subunit 4)
- CCNG1 (cyclin G1)
- DHX29 (DExH-box helicase 29)
- TEAD1 (TEA domain transcription factor 1)
- HBP1 (HMG-box transcription factor 1)
- CDK17 (cyclin dependent kinase 17)
- DHX36 (DEAH-box helicase 36)
- SLC25A36 (solute carrier family 25 member 36)
- LMO7 (LIM domain 7)
- QKI (QKI, KH domain containing RNA binding)
- GGNBP2 (gametogenetin binding protein 2)
- RBM39 (RNA binding motif protein 39)
- FER (FER tyrosine kinase)
- EDN1 (endothelin 1)
- RAD21 (RAD21 cohesin complex component)
- AXIN2 (axin 2)
- U2SURP (U2 snRNP associated SURP domain containing)
- ARL5B (ARF like GTPase 5B)
- PNISR (PNN interacting serine and arginine rich protein)
- SMG1 (SMG1 nonsense mediated mRNA decay associated PI3K related kinase)
- TAX1BP1 (Tax1 binding protein 1)
- KDM6A (lysine demethylase 6A)
- SEC31A (SEC31 homolog A, COPII component)
- RNF145 (ring finger protein 145)
- TNPO1 (transportin 1)
- NCAPD2 (non-SMC condensin I complex subunit D2)
- NCEH1 (neutral cholesterol ester hydrolase 1)
- TPR (translocated promoter region, nuclear basket protein)
- IPMK (inositol polyphosphate multikinase)
- ETNK1 (ethanolamine kinase 1)
- NPEPPS (aminopeptidase puromycin sensitive)
